CRCGN015_MCF10A.WT.HP_24H:I15
Homo sapiens, Harmonizome dataset Carcinogenome Chemical Perturbation Carcinogenicity Signatures

toluene diisocyanate 11.31 um perturbation at 24 h in MCF10A.WT.HP (Carcinogenome)

Set type: small molecule perturbation
Association: gene-small molecule perturbation associations by differential expression of gene following small molecule perturbation
Measurement: gene expression by L1000 assay

Increased expression (21):
MAMLD1, EVL, COMP, IGHMBP2, APBB2, SLC37A4, BPHL, GNA15, HAVCR1, CRYAB, DYRK3, MTM1, NR1H2, MNX1, CD33, COL11A1, VGLL4, SCRG1, IL24, ADGRE5, IL2RA

Decreased expression (15):
AKR7A2, AKR7A3, KCTD5, MSN, DYNLT3, ADI1, CANT1, NRIP1, DNAJA3, ETS1, PIK3C2B, CD81, BASP1, COPS7A, PTPRK
